CPC015 A375 6H-pregnenolone succinate-10.0
Homo sapiens, Enrichr library LINCS L1000 Chem Pert

Set type: genes differentially expressed after treatment with a drug or compound
Resource: https://clue.io/

Up-regulated or higher (44):
GAPDH MAPKBP1 CCZ1 TEAD3 CLBA1 HYAL4 GMFB TANC2 ADAM11 GNRHR TIMM9 ZNHIT2 ZYX CCT8L2 HDGFL3 GDI2 ZNHIT6 SNTB2 CDADC1 ZSCAN16 CLSPN LDB3 ALDH3A2 IL17RC CCKBR
YRDC CRBN MELK RHOV IFT122 ZNF783 CUL9 ENTREP3 PTK2B ZNHIT3 CCHCR1 ZNF787 RASL10A GYS1 ZSCAN12 ZNF79 KDM4A PLEKHH3 KRT5

Down-regulated or lower (43):
ALOX5AP, AP1M2, APOBR, ASPH, B9D2, BATF, BBS10, BNC1, BZW1, CACNA1A, CALU, CCHCR1, CCL5, CD163, CHN2, CIZ1, CLTA, CNOT3, CNOT8, CUL4B, DLEC1, DSG2, EHMT1, EID1, ERVMER34-1,
GOLGB1, GRIN1, HMOX1, HPRT1, HSPG2, IFI44L, ITGB4, KLK13, LDAH, NR3C1, NR3C2, PHC1, PRPF4, RASGRF1, TJP1, TMEM267, ZNF821, ZNF83
